Set: Comprehensive Cutaneous Squamous Carcinoma GSE139505 1
Species: Homo sapiens
Database: Enrichr library RNAseq Automatic GEO Signatures Human
Study: GSE139505
Set type: genes differentially expressed between conditions of a GEO RNA-seq study

Up-regulated or higher (250):
IFNAR2, SPRR1B, CAPN2, PNP, HELZ2, PITPNC1, HM13, FABP5, AEN, ACTN1, HIF1A, SEC61A1, MARCKSL1, IFI44, S100A7A, UBE2Q2, CNN2, PGAM1, STK17A, HOMER3, TRAF3, WDR1, MVP, LDHA, KRT16,
NETO2, ENG, ANKRD29, STAT3, CCM2, NABP1, CARHSP1, IL13RA1, SERPINB3, CDC25A, TNFSF10, PARP12, CTSB, TNFRSF21, GSDME, DSC2, KPNA2, SERPINB4, SRC, OSMR, CYBC1, NME2, STING1, MAP4K4, HSPA8,
SERPINB1, PARP14, LOXL2, SH2D2A, TMEM165, PLSCR1, COTL1, SLC35C1, RAP2B, IFITM3, UAP1L1, TNFRSF12A, H4C9, HMGB3, FKBP1A, PHC2, YWHAQ, INHBA, TMEM256-PLSCR3, CEACAM4, BDKRB2, RNF19B, PDIA4, MX1, UBE2F,
SLC7A5, GJB2, PRKCQ, MDFI, AHCY, SH3PXD2B, BPGM, MTHFD1L, IFI27, NMI, COL4A2, SPHK1, CKAP4, CYRIB, IFI16, CGAS, E2F3, ACTB, MLKL, STAT1, KRT17, LAMC2, S100A2, UBLCP1, TPD52L2,
SLC2A9, SHC1, TREM2, TGFB1, SULF2, EPAS1, IL24, GPRIN1, SH3TC1, FTSJ1, NAMPT, STON2, BMP1, DENND2B, CDH3, LPCAT1, R3HDM4, GNA15, TYMP, RRBP1, ENAH, MYO1B, RUNX1, MAN2B1, ABCC1,
LRRC59, PROB1, AAGAB, GSTP1, SAMD9, SLC20A1, CHST11, FSCN1, JPT1, IFI6, WNT5A, UBA6, PFKP, TNFAIP1, MPZL1, CFL1, PTAFR, IRAK1, PML, GRN, CTSC, ZFAND5, SHISAL1, CD80, KRT6A,
SAT1, S100A8, CDC25B, TPBG, ELF4, CYP27B1, MAPKAPK2, VMP1, FMNL2, ACP5, SORCS2, SH3BGRL3, HCK, DTX3L, LIMK1, MMP1, PAPPA, NFKBIE, CEMIP2, RALB, ATP6V0E1, FBLIM1, BZW1, RNF145, IRF1,
S100A9, NRP2, FLOT2, SLC16A1, OAS2, COL4A1, PLAU, PFN1, SERPINE1, RIPOR3, PARP9, MRPL17, TNFRSF10B, ARMC6, CD7, NRIP1, GALNT2, HMOX2, FMNL3, CD274, IL4R, PPIB, TRIM14, B4GALT1, SURF4,
RAB31, PPP1R18, TBX2, SDK2, CIB1, PTK7, TUBB3, TNC, AP2S1, EPSTI1, TXNDC17, SCO2, S100A7, EIF4A1, KRT6C, SLC43A2, UPP1, KRT6B, FURIN, LIMS1, HTR7, ELK3, ITGA6, SERPINB9, SLC7A1,
PSMC1P10, ARPC1B, RHBDD2, RGS3, TAPBP, TMSB10, VASH1, PTPRE, OAS3, KCNJ15, GSTO1, TUBB6, ZYX, MMP10, CLIC4, FABP5P7, CLEC7A, HSPA5, UHMK1, PDPN, APOL2, ID1, CHPF2, HSPH1, YKT6

Down-regulated or lower (250):
UBN2 GSE1 MTMR11 PGAP1 LAMB4 ZNF577 TCEA3 ANKRD18B MFSD8 ENTREP1 LAMTOR4 AC074367.1 SYT17 STAR SYNE2 ZC2HC1A ANKFN1 AC025335.1 RIC3 AKAP9 FBXW7 NAP1L2 CA1 KANSL1L BTAF1
RP11-98L5.5 DNAH11 RAB3B EPN2 RMND5B MED13L CYP4F12 IL11RA GCSAM EGF NKAPP1 UBE2FP2 SGK3 TNFRSF19 HLF VIPR1 UGT3A2 TMEM168 AC007875.2 AIMP1P1 FGFR2 BTC MBTD1 PAN2 CDHR1
PAK3 RP11-392E22.9 FMO5 ERBB4 CAPZA3 RALGPS1 KRT73 ZNF652 NR3C2 LONRF1 KRT20 LRRC37A11P CRY2 OR5P4P ZNF204P TCHP BX004987.1 SOX6 OVCH2 RALGAPA1 MACROD2 UST ZNF273 GPLD1 OR5P2
C1QTNF9B BTBD16 DMAC2L SYNGR1 EXPH5 MIPEP AMY2B AGO4 CCSER1 RP3-425P12.4 VWC2 NRG4 ARHGEF26 ANKRD33B MYOC IKZF2 ACVR2A PTPN21 SLC47A1 ROPN1B SPMAP2L ZKSCAN1 LRRC2 RP11-1023L17.1 XK
KMT2C SPATA6 NEXMIF AC008522.1 KLF8 SCIN GATM MAPT PPP1R3E CHRM4 POU2F3 PLXNA2 RALGAPA2 ZC3H6 CCSAP APBA1 LYPD6B USP54 CDON ARFGEF3 LRRC37B OSBPL6 CEP44 PLEKHA1 C5
ABRAXAS1 ADAM1B GAN PHYHIP TMEM237 SRGAP2 ALOX12 EEF2K CES4A CCL27 EZH1 LRP4 WNT2B IL34 CA3 SRGAP2C RBM17P1 NHLH1 ZNF138 VPS36 MLLT10 MAML3 GRIN2A FAM234B SPEF2
C1orf21 GAL3ST4 CHP2 TTC23L ABCA5 OR10AB1P GSTO2 SRGAP2B MATN2 KY LRIT2 KLRF2 CYP2W1 CDX4 CNTNAP3B ETV3 PRKG2 LONRF2 L3MBTL4 CYP2J2 SLC16A10 EPHB1 SHPRH CLEC2A COBL
RGMB COL21A1 ACADL TACC2 BBIP1 KRT8P38 CCDC171 TTC21B EGR3 BBS2 TMEM132B CYP4B1 SLC14A1 CPEB3 GATA3 SOX5 SLC25A27 AHSA2P PIK3CB RNF180 CACNB1 DNMBP SSBP2 BICDL1 ADCY2
CFAP44 EYS TANC1 DEGS1 SLITRK2 RP11-568K15.1 KLF5 CALN1 TMEM116 ABCA10 DYNC1I1 RHOT1 C3orf52 PHYHD1 COL28A1 EPHX2 MATN4 SNX18P3 PAIP2B DMD TMEM255A ALAD MYO3A SUSD2 FAM13A
GCNT2 ACOT8 DLG2 CNTNAP3 PLCZ1 BP-2189O9.2 CLDN16 ID4 PREPL AC079753.5 AGFG2 SLC9C1 C14orf132 SLC26A5 C1QTNF7 TRPV6 ZNF711 SYCP3 GSTM2 ALDH3A2 PHF2P2 LUC7L3 FAM180B BP-21264C1.1 PDZD2
